Organism: Homo sapiens
Source: Enrichr library RNAseq Automatic GEO Signatures Human
Set type: genes differentially expressed between conditions of a GEO RNA-seq study

Up-regulated or higher (250):
MYBL1, CAPN2, GFPT2, AXL, DAB2, INKA2, GDF5, HERC3, NCEH1, CAV1, ADAMTSL1, CALM3, OAS3, ARHGAP29, RIN1, LIF, RAC2, IDS, HHIP, TUBB6, FGF5, MACIR, PLK1, MGAM, IPO5,
ATP8B1, IER3, HAS2, RRAS2, ATP13A2, ADAMTS1, ARSJ, TYMS, TSPAN5, TGM2, PSD3, LIMD1, RDH5, EHD3, NETO2, EFHD2, ABL2, HSPH1, OSR1, ITGB3, TUBB4B, RGS4, ITGA7, CAPN15, SMTN,
GDF6, BAALC, NT5E, ADGRE5, TUBA1A, NECTIN3, MCFD2, B4GALNT1, CNTNAP1, KLF6, SYT11, SPHK1, TSC22D2, DUSP6, CDK15, EGFR, CCBE1, JUN, ENTPD6, AHNAK2, NSD2, IL7R, IER5, HSPA8, CDCP1,
DCBLD2, MLLT11, AMOTL1, KRTAP2-3, CHST15, CDV3, KCNQ5, HBEGF, KCNK2, FHOD1, SLC4A8, SYNPO, TUBB2A, ENPP1, GBP3, CMKLR1, CPA4, EFNB2, LIMS1, EPHB2, TUBA1C, BCAR3, TFPI, CEP250, UACA,
MYO1B, TUBA1B, PTPRQ, CLDN11, CPED1, LMNB2, CHST2, MSN, CPEB2, SGIP1, MOK, KITLG, CCNB1, ZFP36L1, PLEKHG4, CA12, BMPER, KCNMA1, INHBA, FRMD4A, TRIOBP, PHLDA2, AFAP1, WNK4, BCAT1,
SLIT2, SPTBN1, ANKRD52, NID1, ARF6, MKI67, MCRIP1, ME2, S100A16, COL6A3, ARHGEF28, AK5, ADAMTS12, CDC42EP3, FMN2, GLIPR1, ALPL, FUS, PNP, NRG1, EGR1, TPM3, PLK2, ATP2B1, GFRA1,
PDLIM1, ODC1, FKBP4, COL5A3, S1PR3, SERPINE1, MARCHF4, UAP1, HPCAL1, DLG1, NTN4, TUBB, EPB41L2, HSP90AA1, SEMA7A, TM4SF1, PDCD1LG2, SPDL1, SH2B3, PDGFC, PSMD2, EPGN, ARLN, CCND1, WNT5B,
ANGPTL4, ITGA3, CRYBG1, CENPE, MLPH, ADAMTS6, TSLIG3A, FJX1, CTSC, CORO2B, HMGA1, INPP4B, FOSL1, SMURF2, PYGB, MAN2A1, SHCBP1, SLC20A1, VEGFA, HMGA2, SLC14A1, CORO1C, GALNT3, LPXN, CDH4,
FIBIN, DNMBP, NR2F2, ABI3BP, SCARA3, CEND1, TUBA4A, HGF, RGMB, TACC3, SLC39A14, DUSP5, PLAT, BDNF, TMEM130, HERC4, PLEKHB2, FGD4, CARD10, TNFAIP3, MICAL2, EPG5, PXN, PAMR1, MGAT5,
TCF19, ADAM19, C11orf68, GNPNAT1, DOCK10, PHLDA1, SDC4, SIPA1L3, TEK, EVA1A, MAP4K4, FLNC, NREP, ARHGAP22, EIF6, KPNA2, C11orf87, RND3, UHRF1, DNAJB4, DGKI, TOP1, ESM1, SACS, CLEC3B

Down-regulated or lower (250):
ABCA8, ACSL3, ADAM10, ADAMTS2, ADARB1, ADH5, ALPK2, ANGPTL2, ANKH, ANKRD6, ANTXR1, APOL1, APOL2, ARHGEF19, ATOH8, B4GALT5, BAMBI, BICC1, BRIX1, C1GALT1, C1orf198, C1R, CALD1, CCNG2, CCPG1,
CD276, CD46, CDC14B, CDC42EP1, CDKN1A, CEBPB, CEBPD, CEMIP, CFH, CHMP1B, CLIC3, CMTM4, COL12A1, COL16A1, COL1A1, COL1A2, COL3A1, COL4A1, COL4A2, COL5A1, COL7A1, COL8A1, COMP, CPM, CRISPLD2,
CRLF1, CRYAB, CTNNB1, CYP1B1, DCN, DDIT4, DDR1, DEPP1, DEPTOR, DHRS3, DIPK1A, DIXDC1, DLX5, DPYSL3, DSTN, DUSP1, DUSP2, ECM2, EFEMP2, EHBP1, ELN, ENAH, ENC1, ENG, ENPP2,
EPAS1, ERRFI1, EYA2, FADS2, FAM43A, FBLN5, FGF7, FGFRL1, FKBP9, FNDC1, FSTL1, FSTL3, FTL, FZD1, FZD4, FZD5, GABARAPL1, GALNT15, GAS1, GGT5, GLS, GLUL, GNAS, GNG12, GOLM1,
GOPC, GPC4, GPC6, HACD2, HAPLN3, HAS3, HCCS, HDAC5, HEG1, HIP1, HK2, HPS5, HSP90B1, HSPA2, HSPB1, HSPB7, HTRA1, ID1, ID2, ID3, ID4, IFNGR1, IGF2, IGFBP4, IL1R1,
ISLR, ITGAV, ITGBL1, ITM2B, ITPR1, KANK2, KAZALD1, KAZN, KCNE4, KCNK6, KLHL24, LBH, LDLR, LEPR, LEPROT, LGMN, LIMCH1, LIMS2, LOX, LRP5, LTBP2, MBNL2, MCAM, MEGF6, MFAP5,
MFGE8, MINDY2, MME, MRC2, MTCH1, MTRNR2L12, MTRNR2L8, NACC2, NBL1, NEDD9, NEO1, NFYB, NNMT, NOG, NPR3, NRP2, NXPH3, OLFML2B, OLFML3, OSBPL5, P3H1, PALM2AKAP2, PAPPA, PDE5A, PGF,
PGM1, PHACTR2, PKD2, PLA2G12A, PLPP3, PLXDC2, PLXNA2, PLXNB2, PLXND1, PPP1R14A, PRELP, PRKD1, PRRX2, PSG5, PTGIS, PTGS2, PXDN, RAD1, RASL11A, RBFOX2, RP11-295K3.1, RPS6KA2, SAMD11, SAMTOR, SAT1,
SCARB2, SEC61B, SELENOM, SESN3, SGK1, SH2B1, SH3PXD2A, SHISAL1, SIPA1L1, SKIL, SLC38A2, SLC39A6, SLC44A1, SLC5A3, SLC6A8, SLC7A8, SMAD6, SMAD7, SMAD9, SMOC1, SORBS2, SOX4, SPAG9, SPARC, SSB,
STON1, SULF1, SULF2, SUSD2, SYNPO2, TEAD2, TEX2, TGFBI, TGFBR1, THBS3, TIMP3, TMEM181, TMEM192, TMEM47, TMEM59, TPM1, TPM2, TPST1, TXNRD1, UBR3, UNC5B, USP34, USP53, WWC2, ZBTB1

Gene set: Ubiquitin-Specific Protease Usp34 Bmp2 GSE115789 1
Study: GSE115789
